# CPC006 SKLU1 6H-salermide-120.0

Organism: Homo sapiens
Source: Enrichr library LINCS L1000 Chem Pert
Set type: genes differentially expressed after treatment with a drug or compound
Resource: https://clue.io/

Up-regulated or higher (119):
XPNPEP1 PLCE1 SLC29A1 HSD17B11 KCND3 RPA1 MVB12B OR7A5 AP2S1 ANKRA2 AQP1 HLA-DRA NALF1 NQO2 PKLR PGGT1B KCNK1 FBXL12 ATP2C1 ITGA8 RFX1 ABCA1 PHKB ADAM11 IFT122
TAPBPL DPT NEMP1 SORBS3 IGF1R NOL7 CA4 CILP TRIM13 MAGI1 HDAC6 KIF5C CARMIL1 PTK2B PPP1R14B WNT7A PAX4 MNAT1 ADH5 CCHCR1 PLXDC1 CAV1 CCKAR CAPN10 PNOC
ANO10 EDA2R CDC14B PLEKHH3 NPEPL1 CCDC25 PURA CELSR1 CD164 CDV3 ENPP1 HSPA13 MYBL2 IGFBP1 PPP1R10 DYNLT1 BTD ACTG1 DICER1 ARID5B KATNA1 SLC38A7 ZNF814 COPZ2 ARID3B
ALDH2 CLEC4A SOX11 CACNA1D BLTP1 APOE PLXNA1 LAP3 APMAP DYNC1LI2 CREB1 UBE2C CRBN ALMS1 IVNS1ABP EMC7 UNC93B1 COL4A4 PRX HIC2 RREB1 IFNAR1 AGRN ALG8 TNK2
RFPL2 CCR9 HEMK1 WSB2 IL6ST HADHA CACNG4 TMEM230 PLSCR2 WASHC3 REEP4 ABCA4 FAM149B1 RPL31 HLF ESR1 ARHGAP28 SRC MAP4K5

Down-regulated or lower (68):
- ACOT7 (acyl-CoA thioesterase 7)
- AOAH (acyloxyacyl hydrolase)
- AQP9 (aquaporin 9)
- ATP6V0E1 (ATPase H+ transporting V0 subunit e1)
- B4GALT1 (beta-1,4-galactosyltransferase 1)
- BABAM2 (BRISC and BRCA1 A complex member 2)
- BCAT1 (branched chain amino acid transaminase 1)
- BEND5 (BEN domain containing 5)
- BLOC1S1 (biogenesis of lysosomal organelles complex 1 subunit 1)
- BMAL1 (basic helix-loop-helix ARNT like 1)
- BRD4 (bromodomain containing 4)
- CACNB1 (calcium voltage-gated channel auxiliary subunit beta 1)
- CALCRL (calcitonin receptor like receptor)
- CAPN1 (calpain 1)
- CAPNS1 (calpain small subunit 1)
- CAPRIN1 (cell cycle associated protein 1)
- CHEK2 (checkpoint kinase 2)
- CLCNKB (chloride voltage-gated channel Kb)
- COL19A1 (collagen type XIX alpha 1 chain)
- COL8A1 (collagen type VIII alpha 1 chain)
- COPB2 (coat protein complex I subunit beta 2)
- CSGALNACT2 (chondroitin sulfate N-acetylgalactosaminyltransferase 2)
- DDR1 (discoidin domain receptor tyrosine kinase 1)
- DHRS2 (dehydrogenase/reductase 2)
- DNAH3 (dynein axonemal heavy chain 3)
- DPYD (dihydropyrimidine dehydrogenase)
- EID1 (EP300 interacting inhibitor of differentiation 1)
- FAM174B (family with sequence similarity 174 member B)
- FBXO38 (F-box protein 38)
- FEV (FEV transcription factor, ETS family member)
- GATA3 (GATA binding protein 3)
- GINS1 (GINS complex subunit 1)
- GNG13 (G protein subunit gamma 13)
- HELZ (helicase with zinc finger)
- HLA-DPA1 (major histocompatibility complex, class II, DP alpha 1)
- ILK (integrin linked kinase)
- JPT2 (Jupiter microtubule associated homolog 2)
- MAPKBP1 (mitogen-activated protein kinase binding protein 1)
- NUP93 (nucleoporin 93)
- POLR1HASP (POLR1H antisense, pseudogene)
- PRB1 (proline rich protein BstNI subfamily 1)
- RAB31 (RAB31, member RAS oncogene family)
- RAI14 (retinoic acid induced 14)
- RB1 (RB transcriptional corepressor 1)
- RMC1 (regulator of MON1-CCZ1)
- RRN3 (RNA polymerase I transcription factor RRN3)
- RUVBL1 (RuvB like AAA ATPase 1)
- SCRN1 (secernin 1)
- ZNF132 (zinc finger protein 132)
- ZNF274 (zinc finger protein 274)
- ZNF79 (zinc finger protein 79)
- ZNF821 (zinc finger protein 821)
- ZNF83 (zinc finger protein 83)
- ZNF839 (zinc finger protein 839)
- ZNF84 (zinc finger protein 84)
- ZNF862 (zinc finger protein 862)
- ZNF91 (zinc finger protein 91)
- ZNF93 (zinc finger protein 93)
- ZNHIT1 (zinc finger HIT-type containing 1)
- ZNHIT2 (zinc finger HIT-type containing 2)
- ZNHIT6 (zinc finger HIT-type containing 6)
- ZNRF4 (zinc and ring finger 4)
- ZP2 (zona pellucida glycoprotein 2)
- ZPBP (zona pellucida binding protein)
- ZRSR2 (zinc finger CCCH-type, RNA binding motif and serine/arginine rich 2)
- ZSCAN12 (zinc finger and SCAN domain containing 12)
- ZYX (zyxin)
- ZZEF1 (zinc finger ZZ-type and EF-hand domain containing 1)
